Organism: Rattus norvegicus
Source: Enrichr library DrugMatrix
Set type: genes differentially expressed in rat or human cells and tissues after a compound
Resource: https://ntp.niehs.nih.gov/drugmatrix/

Up-regulated or higher (268):
Efnb3 Glod5 Vamp1 Rrp7a Orm1 Exoc3l4 Psmd11 Hpn Cyp2c22 Kiaa0930 Papss1 Skic8 Cndp1 Tpsb2 Lratd2 Septin5 Bud23 Id3 Haao Mgat1 Pkd2 Pip5k1c Zranb3 Copb2 Rfc1
Akr1c14 Smco4 Ccr5 Slk Tmcc2 Ifrd2 Col4a5 Fuca1 Slc6a18 Ager Apobec1 Sparc Gss Ghdc Sh2b1 Agxt2 Hrg Lck Dock8 Popdc2 Lage3 Cdipt Mbd3 Atp1a3 Mrpl42
Cd247 Nfkb1 Tp53 Pklr Pcyt1a Myo9a Hal Ebf1 Hfe Dapk1 Sstr2 Atp5f1c Clps Asxl1 Hrk Fbxl5 Mtrf1l Slc6a5 Tln2 Cyb561a3 Mgat3 Gzma Slc4a1 Rpl6 Gfra3
Gldc Kcna2 Jchain Ddx24 Mtus1 Fxyd2 Papola Rgr Barhl1 Med1 Emc6 Pcna Usp2 Ibsp Ercc3 Pgap6 Vipr1 Galnt2 Adora3 Cad Sert1 B3gnt7 Capn9 Capn15 Cyp1b1
Srrm2 LOC690257 Gga3 Tns1 Cxcl16 Serpind1 Eif4a1 Gna15 Khk Creb1 Leng9 Rps11 P2rx2 Foxn3 Dbndd2 Dazap1 Gpx3 Rpl35a Bach1 Prg2 Pola2 Erp29 Jak3 Klhdc8a Fkbp1a
Bsg Alpk3 Chst10 Gjb4 Rhoc Tnf Vps51 Prdx1 Gpha2 Asgr2 Slc48a1 Rps19 Cd74 Mesd Cd44 Chrna1 Bpgm Rai14 Ttc1 Crmp1 Sars1 Dhrs1 Map2k5 Prpsap2 Itm2c
Vamp2 Kti12 Stx1b Flna Foxm1 Dusp2 Dpf1 Mmp2 Spon2 Folr1 Kmt2b Pttg1ip Ncbp1 Abtb2 Thpol1 Clybl Tat S100b Apoa1 Entrep3 Srm LOC641523 Smpd1 Il2rb Anapc2
Tnfsf12 Vcam1 Ccng1 Cd63 Gap43 Mapk14 Pcsk7 Foxa3 Slpi Fam107a Acta2 C9h2orf69 Sap30bp Eif4e2 Banf1 Tnfrsf11b Cxhxorf38 Nptxr Hmga2 Glmp Cyp1a1 Dpm2 Scn4a Ywhag Serpina3m
Faap24 Prf1 Arfgef1 Dohh Jun Prap1 Asic3 Gpnmb Ptpn7 Plxna3 Adra1b RGD1561181 Rpl39 Inhbe Adora1 Selenow Suox Ndufb11 Muc17 Pld2 Smad5 Rab43 Pcmtd2 Pfdn1 Gpsm3
Rarres2 Acta1 Mag Grsf1 Katnbl1 Slc7a12 Cenatac Hand1 Ptgds Sms Ptafr Nlgn2 Arhgap8 Gorasp1 Slc7a9 Gatad2b Gpr12 Tacr1 Setd1a Hipk3 Rps15 Sptbn1 Nxph4 Cyp2c6 Polr2i
Isyna1 Olr1 Akap4 Psmc2 Odc1 Marcks Glyatl2 Pilrb2l2 Marchf9 C5ar1 Psma2 Fcgrt Naxe Psmc4 Exosc2 Nrbp1 Ppm1f Ppp4r3a

Down-regulated or lower (332):
Abcb10, Abcf2, Abi1, Acly, Adgre5, Adss2, Afg3l2, Ahcy, Akr1a1, Akt1, Akt2, Alas2, Anapc5, Ankrd10, Ankrd13c, Anp32e, Arf4, Arhgef18, Atp5f1a, Atp5mc3, Atp6ap2, Azi2, B3GNT1, Baat, Bcas2,
Bnip3l, Brd7, Btf3, Btg2, Bud31, Bzw2, C17h6orf62-ps1, C1qbp, C9orf72, Ca2, Cblb, Ccl6, Ccna2, Ccni, Cd2bp2, Cd37, Cd53, Cdca4, Cdk1, Cdk11bl1, Cdr2, Cdv3l1, Ceacam9, Cfl1, Cggbp1,
Chchd3, Chmp5, Ciao2b, Cib1, Cic, Cisd1, Cks2, Clta, Cltc, Cnot8, Cnp, Cnpy3, Cops9, Cox18, Cpeb4, Cs, Ctbp1, Ctla2a, Cul3, Cxcl12, Cxxc5, Dctn5, Ddx54, Dek, Dhrs11,
Dnajc8, Dnajc9, Dnase1l3, Dpp7, Ece1, Eef1b2, Efr3a, Eif2s1, Eif5, Eif5b-ps1, Emb, Emc3, Fads1, Fam117a, Fam120a, Fam76a, Fcmr, Fcna, Fech, Fermt3, Fmnl1, Fnbp4, Fth1, Gabpb1, Gars1,
Ggh, Glul, Gnb1, Gpbp1, Guk1, H1f0, H2az2, Haus4, Hbs1l, Hectd1, HIAT1, Hk1, Hmbs, Hmgb2, Hmgn1, Hmgn3, Hnrnpk, Hnrnpm, Hspa8, Hspe1, Ifngr1, Ikbkb, Il16, Il2rg, Ip6k1,
Irf7, Kgd4, Kifc1, Pnp, Kmt2c, Kmt5a, Lamtor2, Larp4b, Lcp1, Ldha, Ldhal1, Lgals3bp, Lig1, LOC100910973, LOC120102456, LOC366772, LOC685548, LOC690109, Lsm5, Lypla2, Lyz2, Maf, Man1a1, Marchf6, Mcm5,
Memo1, Mier1, Minpp1, Mki67, Mkrn1, Mllt10, Mmp14, Morc3, Mpp1, Mrfap1, Mrps5, Msl2, Mthfd2, Myadm, Mybl2, Myh9, Nap1l4, Ndufa5, Nek9, Nfe2l2, Cbfb, Nisch, Notch2, Npm1, Nsmaf,
Nup210, Nup93, Oas1k, Pabir1, Pacc1, Pacsin2, Pan3, Park7, Pcbp1, Pdcd6, Pecr, Pgam1, Pgk1, Phb2, Pik3cd, Pip4k2a, Plac8, Pon2, Pop7, Pphln1, Ppp1cb, Ppp1r9b, Ppp4r1, Prc1, Prdx2,
Prex1, Prph, Prps1, Prr13, Prr14l, Psmb10, Psmb4, Psmd2, Ptcd3, Ptdss1, Ptpn11, Ptpn18, Ptpn6, Rab5if, Rack1, Ran, Ranbp9, Rapsn, Rassf5, Rbbp7, Rbm3, Rbm39, Rere, Rfx1, Rita1,
Rmnd5a, Rnase4, Rnf10, Rnpc3, Rnps1, Rpl10, Rpl10a, Rpl21, Rpl23, Rpl29, Rpl32, Rps10, Rps17, Rps20, Rps3a, Rps5, Rps6, Rps7-ps20, Rps8, Rpsa, Rsad2, RT1-Da, Runx1, S100a4, S100a9,
Samd9, Sdcbp, Selenof, Sephs2, Septin1, Serp1, Serpini2, Sf3b2, Sf3b3, Sfpq, Sft2d1, Shisa5, Shmt2, Skap2, Slc20a1, Slc30a9, Slc40a1, Smap2, Snrpel1, Snw1, Snx2, Snx3, Snx5, Son, Srsf11,
Srsf5, St3gal6, Stard7, Stk10, Stmn1, Syvn1, Tagln2, Tap1, Tardbp, Tcf7, Tcp1, Tdrd7, Tfrc, Tgfbr1, Tln1, Tmem14c, Tmem256, Tmpo, Tpt1, Trim5, Trir, Tspan3, Tuba1b, Tubb4b, Tubb5,
Txn1, Txnip, Tyrobp, Uba2, Ube2b, Ube2j2, Ubl3, Ubqln1, Uhrf2, Uqcrh, Urod, Usp18, Usp5, Usp7, Vamp4, Vdac2, Vdac3, Vdr, Wbp2, Wdr1, Wdr13, Wipf1, Xpo7, Ybx3, Ypel4,
Zc3h15-ps3, Zcchc7, Zfand6, Zfc3h1, Zfp36l1, Zfp36l2, Zfp638

Set: Hydroxyurea-59 mg/kg in Saline-Rat-Spleen-1d
